OSBPL2
Homo sapiens, CM4AI KOLF21J CRISPRi Gene Perturbation Atlas, Harmonizome

Up-regulated genes (207):
ADAM18 ADAMDEC1 ADAMTSL5 ADCY4 AGTR1 AOC1 ARHGDIB ARL14EP ASB4 AWAT1 BCAS2 BCKDHA BSND BTBD16 C1orf232 C22orf42 C3orf80 C6orf163 C7 C9orf50 CALML3 CALML5 CARD9 CATSPERZ CD38
CEACAM7 CEBPE CFAP20 CFAP61 CFHR3 CHRFAM7A CHRNA10 CIMAP1C CIMIP2A CIMIP6 CLDN9 CLEC19A COMP COX7B2 CPO CPSF4L CTXN3 CYP4A11 CYP4B1 CYRIB DDX4 DEFB135 DERPC DNAAF6 DSC3
EBF2 EHF ELAVL4 ENPP6 EPB41L2 ERVV-1 ESRRG EXOSC3 EZHIP FAM89B FATE1 FBXO47 FFAR4 FGFBP2 FKBP1A FMOD FUT5 GABRD GAS2L3 GJA3 GJD2 GOLGA7B GP1BB GPD1 GPR61
GPRC5A H3-5 H4C1 H4C14 HDLBP HMGB4 HNF4A HOMER1 HRH1 ICMT ID2 IMPG2 IRF6 KCNA1 KCNC2 KCNMB1 KLHDC3 KLHL1 KRT17 LHFPL3 LIMS3 LRIT3 LRRC10B LRRC46 LRRC52
LRTM3 LTA LTF LUZP4 LY96 MAGEC3 MAPK12 MARS1 MCHR2 MILR1 MMP10 MMP12 MUCL3 NAPSA NDC1 NDST4 NLRP6 NOX1 NR1I2 NUCB1 NUTM2D OR1B1 OR51F2 OTOP2 OTOR
P2RX2 P2RY13 PAGE4 PAX2 PCDHA8 PDCD4 PGR PIK3CA PKD2L1 PKDREJ PLA2G4E PNOC POC1A POF1B PRIMPOL PRPF4 PRSS38 PSG8 PTPRQ PVRIG RBM15 RFPL3 RGCC RGMA RHEX
RLIG1 ROBO4 ROS1 RP1 RSPO1 SCGN SIGLEC15 SIGLEC9 SLC22A10 SLC2A5 SLC38A3 SLC39A4 SLC4A1 SLC6A17 SLC7A13 SLC7A9 SLFN11 SLTM SMIM23 SNX9 SOST SOX18 SPAAR SPAG5 SPINT4
STARD6 SULT2A1 TARM1 TAS1R1 TAS2R50 TBC1D10C TBPL2 TCERG1L TCN1 TECTB TEKTL1 TEX19 TKTL1 TLL2 TLR4 TMEM126A TMEM255A TMEM275 TMPRSS6 TNFRSF13B TNFRSF9 TPH1 TPRX1 TXK UBXN8
ULBP1 USP24 USP26 VIT VSX2 VWA5B2 WNT2
